Silenced gene: HNRNPC
Species: Homo sapiens
Database: CM4AI KOLF21J CRISPRi Gene Perturbation Atlas, Harmonizome

Up-regulated genes (193):
AADACL3 ABCA13 ACOT12 ADAM7 ADAMTSL5 AKR1D1 ALOX15 AMER3 ANGPTL6 ANKRD33 ANKRD63 ARF3 ARHGAP15 ARHGEF33 ART4 ATP5MGL AZIN1 BEAN1 BPIFC BTK C10orf67 C17orf113 C1orf87 C22orf31 C2orf66
C2orf78 C6orf163 C7orf33 C8orf74 CA9 CALCB CALHM2 CCDC177 CCR3 CDK16 CDK17 CFAP73 CHAD CIMIP2B CIROZ CLCA1 CLDN16 CLRN1 CNST CNTN5 COL15A1 COLEC10 CPA2 CRYZL2P-SEC16B CYBB
CYP4A22 DCAF4L1 DDN DGCR6 DHH DHRS9 DMBX1 DNAJC24 DRICH1 DYRK1B EFCAB12 EMP1 EPX ERFL ESR1 F7 FAM167B FNDC1 FNDC8 FOXD4L5 FUT5 GAL3ST2 GDNF GIN1 GPA33
GPAT2 GPR83 GRAP2 GSTT4 H2BC3 H3C15 HAPLN4 HHEX IFRD1 IL40 IL6ST IMP4 IMPACT IRF8 ITIH2 ITPKA KCNE1 KCNT1 KIF13B KLF1 KLHL1 KLRF2 LAMB1 LIME1 LRRC32
LRRD1 LRTM3 LSP1 MAB21L1 MAGEB3 MAPK11 MGP MKX MS4A15 MSC MYL10 NAT16 NECTIN4 NFAM1 NGB NINJ1 NMBR NMU NPAP1 NR0B1 NUTM2D OIT3 OR10G4 OR52A5 OR52E6
OR56A3 P2RY6 PAGE2B PCDHGC4 PCGF5 PDE1B PDF PDGFRB PEX10 PHOX2A POF1B PPBP PPM1A PTGIR PTGS2 PTPN22 RAMACL RASA4 RASL10A RIMBP2 RNF133 RNF183 RSPH10B S100A2 SCIN
SERF1A SERTM2 SEZ6L SHE SLC22A11 SLC22A13 SLC28A2 SLC39A5 SLC52A2 SLC5A2 SLITRK1 SMPDL3B SOSTDC1 SOX13 SPAG8 SPATA45 SPRED3 SPRR2F SRSF12 STX4 SYTL5 TF TMC2 TMEM119 TMEM151A
TMEM185A TMEM69 TMIGD2 TMPRSS7 TRPC5OS TRPM5 TTC29 UBE2QL1 UNC13D VEGFB VPREB3 VWA3B WDCP WFDC13 ZAR1L ZIC4 ZNF467 ZNF592
